Organism: Homo sapiens
Source: Enrichr library LINCS L1000 Chem Pert
Set type: genes differentially expressed after treatment with a drug or compound
Resource: https://clue.io/

Up-regulated or higher (30):
- ADH5 (alcohol dehydrogenase 5 (class III), chi polypeptide)
- ASPN (asporin)
- ASRGL1 (asparaginase and isoaspartyl peptidase 1)
- CCDC30 (coiled-coil domain containing 30)
- CD40 (CD40 molecule)
- CDHR1 (cadherin related family member 1)
- CEP76 (centrosomal protein 76)
- CMAS (cytidine monophosphate N-acetylneuraminic acid synthetase)
- CPD (carboxypeptidase D)
- CRB1 (crumbs cell polarity complex component 1)
- DOCK6 (dedicator of cytokinesis 6)
- ECD (ecdysoneless cell cycle regulator)
- GAPDH (glyceraldehyde-3-phosphate dehydrogenase)
- GCLC (glutamate-cysteine ligase catalytic subunit)
- GRM1 (glutamate metabotropic receptor 1)
- HSPH1 (heat shock protein family H (Hsp110) member 1)
- ID3 (inhibitor of DNA binding 3)
- IGHM (immunoglobulin heavy constant mu)
- KRT10 (keratin 10)
- MELK (maternal embryonic leucine zipper kinase)
- NPR1 (natriuretic peptide receptor 1)
- NR3C1 (nuclear receptor subfamily 3 group C member 1)
- PIGF (phosphatidylinositol glycan anchor biosynthesis class F)
- PRPF18 (pre-mRNA processing factor 18)
- PTK2B (protein tyrosine kinase 2 beta)
- RENBP (renin binding protein)
- RPAP1 (RNA polymerase II associated protein 1)
- TJAP1 (tight junction associated protein 1)
- TLCD3A (TLC domain containing 3A)
- ZNF586 (zinc finger protein 586)

Down-regulated or lower (8):
DHRS2, ICAM3, ZPBP, ABHD5, EGFR, CHST3, FAM117A, APEH

Gene list: CPC006 MCF7 6H-BRD-K37865504-10.0
